Organism: Homo sapiens
Source: Enrichr library RNAseq Automatic GEO Signatures Human
Set type: genes differentially expressed between conditions of a GEO RNA-seq study

Up-regulated or higher (250):
ABHD16B, AC006987.4, AC006987.6, ADGRB1, AMT, ANKRD34A, AP000347.4, AP1G2, APBB3, APCDD1, ARHGAP22, ARHGAP4, ARIH2OS, ARL3, ARRDC5, ATP8B1, AUP1, BORCS8, BORCS8-MEF2B, C16orf86, C1QTNF12, C1R, CALY, CAPN3, CAVIN3,
CCDC106, CCDC159, CCDC163, CCDC24, CCDC32, CCDC71L, CD180, CD22, CD72, CDPF1, CEACAM19, CERS4, CFAP97D1, CIROZ, CLCN6, CLDN7, CLEC18B, CLIC2, CLIP3, CLN8, CMBL, CNBD1, COL28A1, COPS9, CORO1B,
CRIP3, CTA-963H5.5, CTD-2192J16.22, CTD-3088G3.8, CXorf65, CYBC1, CYP17A1, CYP2S1, DDIT4, DDX11L2, DERL3, DNAAF11, DNAH17, DUX4L9, ELFN2, EME2, EPHB6, FADS3, FAM174B, FAM216A, FAM30C, FBXL2, FBXL8, FBXO10, FBXO44,
FCHSD1, FCRL2, FCRL5, FLG, FMC1, FUOM, FXYD1, FXYD2, GABBR1, GARIN1A, GBGT1, GDI1, GDPD3, GEMIN7, GGA1, GIMAP5, GJD3, GNAL, GNMT, GPER1, GRID2IP, GTF2IP20, H2AB3, HLA-DMA, HLA-DOB,
HOOK2, HPN, HSF4, IGHGP, IGHJ3P, IGHV5-78, IGKV1D-39, IL4R, IMPA2, INCA1, INSL3, ITGA7, ITGAD, ITGAE, ITGB4, ITIH3, JMJD4, JMJD8, KCNC3, KCNH3, KIFC2, KLF8, KLHL30, KLKB1, KLKP1,
LINGO3, LMNTD2, LRFN4, LRRN2, LY96, MAD2L2, MALSU1, MAP3K6, MARCHF3, MGST1, MICAL1, MICD, MIIP, MPLKIP, MPZ, MROH6, MRPL28, MTHFD2L, MTLN, MUC17, MXD3, MYBPC3, MYCBPAP, MYO15A, NDUFA7,
NDUFB1, NFKBID, NOL12, NQO2, NRADDP, NUDT22, OCM, ORMDL2, P2RX4, P2RX5, PABPC1L, PAM16, PCED1A, PER1, PGAP2, PHYKPL, PITPNM3, PKIG, PLA2G2D, PLD2, PLIN4, PLPP5, PNOC, PNPLA4, POLR2J4,
POM121L7P, POU2F2, PPIEL, PPP1R14A, PPP1R16A, PRAMENP, PRICKLE4, PSMB4, RAB34, RABL2A, RASGRP3, RBX1, RGS16, RNASEH2C, RNF175, RNF39, RP11-106M3.2, RP11-12J10.3, RP11-206L10.2, RP11-347C12.3, RP11-34P1.1, RP11-5A19.5, RP4-635E18.9, RP4-777O23.3, RPS6KB2,
RUSC2, SAPCD1, SCAMP4, SCARB1, SELENOP, SEMA3B, SHISA8, SHOX, SLC12A9, SLC16A11, SLC16A13, SLC25A34, SLC27A5, SLC66A1, SMARCD3, SNRNP70, SNX22, SPC24, STAB1, STPG3, STRA13, STRADA, SYNPO, TCTA, TEX22,
TMEM119, TMEM121, TMEM144, TMEM205, TMEM234, TMEM256, TMEM80, TP53I3, TRNAU1AP, TSLIG3C, TTC34, TXNRD2, U2AF1, UBE2J1, UPB1, VPS9D1, WASF1, WNT6, XRCC3, ZDHHC8BP, ZNF133, ZNF580, ZNF692, ZNF821, ZNG1C

Down-regulated or lower (250):
ABCB1, ABTB3, ACKR2, ADCY9, ADNP, AGAP1, AL078584.1, AMD1, ANKIB1, ARHGAP21, ARHGEF3, ARID2, ARL4C, ARRDC3, ASCC3, ATF1, ATMIN, ATP2C1, ATP6AP2, ATXN1L, BCOR, BHLHE40, BRD10, BTN3A2, BTN3A3,
BZW1, C21orf91, CADM1, CBLL1, CCDC117, CCSER2, CD2AP, CDC42SE2, CDK17, CDV3, CEP350, CLCN3, CMKLR1, CNOT6, CNOT6L, CNST, CRACR2A, CREB1, CRKL, CRNKL1, CRY1, CSDE1, CSTF2T, DCAF7, DDI2,
DDX6, DENND4C, DLAT, DR1, DUSP2, DYRK2, EFCAB14, EFNB1, EIF4EBP2, ENOX2, EPG5, ERAP1, ERN1, ETV3, F2R, FAM120A, FAM169A, FBXL17, FBXO33, FEM1B, FOXJ3, FRYL, FYTTD1, G3BP2, GALNT10,
GCC1, GLCCI1, GOLGA4, GOLIM4, GOLPH3, GPBP1, GTF3C1, GTF3C4, GZMB, HEATR5A, HECA, HECTD1, HEG1, HERC1, HIPK2, HSPH1, IARS2, IKZF1, INPP4A, IQGAP2, ISOC1, ITGA4, JADE1, JMY, KANSL3,
KCTD10, KDM5A, KIF2A, KLF13, KLF3, KLRC4-KLRK1, LEPROTL1, LPCAT1, LRFN2, LUZP1, MAPRE2, MARS2, MAT2B, MBNL2, MED1, MFAP1, MFAP3, MKRN2, MPP7, NAA30, NAF1, NCAPD2, NDRG1, NEDD1, NFATC2,
NFATC3, NFYA, NIPBL, NNT, NR3C1, OSBP, PBRM1, PDCD4, PDE3B, PDE4D, PDS5A, PFKFB2, PHF20, PIK3R1, PIK3R3, PIK3R4, PITPNC1, PKP4, PLAGL2, POGK, PPM1B, PPP2R5C, PPP2R5E, PPP4R3A, PPP4R3B,
PREP, PRF1, PRKAR1A, PRKAR2A, PRKCH, PRKD3, PRNP, PRR5L, PTP4A1, PTX4, PUM2, RABGAP1L, RAD21, RANBP2, RASGRP1, RBBP5, RBM12, RBMXL1, RCAN1, RCSD1, RFC1, RIPK2, RNF103, RNF144A, RNF20,
RNF38, RPA1, RRN3, RSF1, S1PR5, SARAF, SCAF8, SDE2, SEC63, SEPTIN11, SFMBT2, SH2B3, SH2D2A, SIK2, SIRT1, SLAIN2, SLC30A5, SLC35D1, SLFN5, SLMAP, SMAD7, SMCR8, SMURF2, SNRK, SPIN1,
SPTY2D1, SSX2IP, STK39, SYTL2, SYTL3, TAF3, TENT4B, TFCP2, TGFBRAP1, TGS1, THUMPD1, TIPARP, TMEM170A, TOB1, TRAM2, TRAPPC10, TRIM44, TSC22D1, TSC22D2, TSHZ1, TTF1, TWSG1, UBE3C, UBL3, UNC119B,
USP25, USP38, USP47, USP7, VEZF1, VPS41, VPS4B, WAPL, WDFY1, WDR7, WDR82, XYLT1, ZBTB16, ZBTB2, ZBTB21, ZBTB38, ZBTB43, ZBTB44, ZC3H13, ZFR, ZMAT3, ZNF398, ZNF420, ZNF616, ZNF770

Set: Differential Peripheral Cervical Lesions GSE120691 2
Study: GSE120691
